trimethoprim-2307
Homo sapiens, Harmonizome dataset CMAP Signatures of Differentially Expressed Genes for Small Molecules

Set type: small molecule perturbation
Association: gene-small molecule associations by differential expression of gene following small molecule perturbation
Measurement: gene expression by microarray

Increased expression (98):
- SLC12A1 (solute carrier family 12 member 1)
- RHBDD3 (rhomboid domain containing 3)
- HSDL2 (hydroxysteroid dehydrogenase like 2)
- IL1RAP (interleukin 1 receptor accessory protein)
- SWAP70 (switching B cell complex subunit SWAP70)
- LTBP2 (latent transforming growth factor beta binding protein 2)
- VPS13D (vacuolar protein sorting 13 homolog D)
- ADCY10 (adenylate cyclase 10)
- MUC5B (mucin 5B, oligomeric mucus/gel-forming)
- MID1 (midline 1)
- HSF2BP (heat shock transcription factor 2 binding protein)
- STYK1 (STY kinase 1)
- HTR3A (5-hydroxytryptamine receptor 3A)
- SEC14L5 (SEC14 like lipid binding 5)
- CLEC4M (C-type lectin domain family 4 member M)
- CYLD (CYLD lysine 63 deubiquitinase)
- MED25 (mediator complex subunit 25)
- SIRT4 (sirtuin 4)
- RNF126P1 (ring finger protein 126 pseudogene 1)
- GPR45 (G protein-coupled receptor 45)
- PML (PML nuclear body scaffold)
- THPO (thrombopoietin)
- MSX2 (msh homeobox 2)
- CPQ (carboxypeptidase Q)
- SPARCL1 (SPARC like 1)
- KIDINS220 (kinase D interacting substrate 220)
- PLAU (plasminogen activator, urokinase)
- C8orf44 (chromosome 8 putative open reading frame 44)
- PTPRCAP (protein tyrosine phosphatase receptor type C associated protein)
- GPR143 (G protein-coupled receptor 143)
- OSBP2 (oxysterol binding protein 2)
- LINC03124 (long independently transcribed non-coding RNA 3124)
- THAP9 (THAP domain containing 9)
- MYF5 (myogenic factor 5)
- DDX51 (DEAD-box helicase 51)
- CPNE7 (copine 7)
- RBMS2 (RNA binding motif single stranded interacting protein 2)
- SERHL2 (serine hydrolase like 2)
- HNF1B (HNF1 homeobox B)
- CBL (Cbl proto-oncogene)
- CNTN5 (contactin 5)
- MMP25 (matrix metallopeptidase 25)
- PSD3 (pleckstrin and Sec7 domain containing 3)
- FGF5 (fibroblast growth factor 5)
- EXOSC2 (exosome component 2)
- AP3B2 (adaptor related protein complex 3 subunit beta 2)
- ZC2HC1C (zinc finger C2HC-type containing 1C)
- PHOX2A (paired like homeobox 2A)
- TGFB2 (transforming growth factor beta 2)
- STAC (SH3 and cysteine rich domain)
- OR2H2 (olfactory receptor family 2 subfamily H member 2)
- ZNF639 (zinc finger protein 639)
- ARR3 (arrestin 3)
- CTSZ (cathepsin Z)
- CDK6 (cyclin dependent kinase 6)
- RPS4Y1 (ribosomal protein S4 Y-linked 1)
- PECAM1 (platelet and endothelial cell adhesion molecule 1)
- MKRN3 (makorin ring finger protein 3)
- GRB10 (growth factor receptor bound protein 10)
- NPY6RP (neuropeptide Y receptor Y6, pseudogene)
- RFPL1S (RFPL1 antisense RNA 1)
- FLJ11292
- RASIP1 (Ras interacting protein 1)
- ADAM22 (ADAM metallopeptidase domain 22)
- TAAR3P (trace amine associated receptor 3, pseudogene)
- DCAF4 (DDB1 and CUL4 associated factor 4)
- PARVA (parvin alpha)
- PYHIN1 (pyrin and HIN domain family member 1)
- CEACAM3 (CEA cell adhesion molecule 3)
- AOC2 (amine oxidase copper containing 2)
- GPNMB (glycoprotein nmb)
- AKR1B1 (aldo-keto reductase family 1 member B)
- RGS14 (regulator of G protein signaling 14)
- AIRE (autoimmune regulator)
- RTN2 (reticulon 2)
- LOXL3 (lysyl oxidase like 3)
- NPAS2 (neuronal PAS domain protein 2)
- SLC49A3 (solute carrier family 49 member 3)
- NIPAL3 (NIPA like domain containing 3)
- CDC14A (cell division cycle 14A)
- OCLM
- CRHR2 (corticotropin releasing hormone receptor 2)
- CDK13 (cyclin dependent kinase 13)
- ADAM12 (ADAM metallopeptidase domain 12)
- ELAVL3 (ELAV like RNA binding protein 3)
- DGAT1 (diacylglycerol O-acyltransferase 1)
- FAM182B (family with sequence similarity 182 member B)
- SIX2 (SIX homeobox 2)
- CCL25 (C-C motif chemokine ligand 25)
- PRDM1 (PR/SET domain 1)
- RORA (RAR related orphan receptor A)
- APBA2 (amyloid beta precursor protein binding family A member 2)
- NR4A1 (nuclear receptor subfamily 4 group A member 1)
- PRKACA (protein kinase cAMP-activated catalytic subunit alpha)
- SRPK2 (SRSF protein kinase 2)
- CST2 (cystatin SA)
- PRKCE (protein kinase C epsilon)
- ELOVL5 (ELOVL fatty acid elongase 5)

Decreased expression (98):
DDX6, SLC67A1-AS, ACSL4, SPON2, H1-4, PRRG4, SUZ12P1, IFT81, SNAI2, FAM114A2, MAFB, CIC, IFT22, UNC119, APBB3, NRSN2, NRGN, GDAP2, SIX1, ZFHX3, DMTN, TFAP4, MEFV, ARID3A, VASH2,
MAP1S, SRD5A3, IFNAR1, ANXA2P3, GSTA4, RFTN1, PADI1, ZNF324, PLEKHA6, STAB2, NLRX1, STAG3L4, PARP12, ZSCAN26, KLHL25, MAGEB2, PLA2G3, ZFHX2, TMEM115, USP18, CGREF1, ARRB1, SMUG1, NPIPB3, ERCC4,
HPN, PTPRS, PCDHB13, ZNF652, TNFSF13, F2R, ARHGEF26, CAMTA2, NDUFAF7, MAPKBP1, GLTP, CHAC1, ZNF428, CLCF1, CNN2, SRPX, SIK1, CDK20, EPHX2, GSTM5, CDC42EP1, CLCN6, TSSC4, EPPK1, MYO19,
MNX1, SEMA7A, DSCAM, GPRIN2, ENTPD5, BTBD7, JADE3, CRYBB2P1, PLEKHO2, GIT1, MICAL1, ZNF134, LY6D, ZBTB48, CAMK1, GPATCH2L, CATSPERZ, UAP1L1, HSPA1L, GNL1, INCENP, C5, ATP13A2
